# 4-hydroxytamoxifen Oviduct epithelial cell line 100 nM GSE67207

Organism: Mus musculus
Source: Enrichr library RNA-Seq Disease Gene and Drug Signatures from GEO
Set type: genes differentially expressed between conditions of a GEO RNA-seq study
Resource: http://www.ncbi.nlm.nih.gov/geo/

Up-regulated or higher (497):
Abracl, Acta2, Actb, Actn4, Actr2, Actr3, Add1, Adgrg1, Aif1l, Akr1a1, Aldh2, Aldoa, Amfr, Amotl2, Ankrd1, Anxa1, Anxa2, Anxa3, Ap2m1, Aplp2, App, Arf1, Arf3, Arf4, Arhgdia,
Arl4c, Arl5a, Arpc2, Arpc3, Arpc5, Asah1, Ass1, Atf4, Atp1a1, Atp5f1a, Atp5f1b, Atp5mc3, Atp6ap1, Atp6ap2, Atp6v0c, Atp6v1a, Atp6v1b2, Atp6v1c1, Atp6v1d, Azin1, B2m, B4galt1, B4galt5, Bag1, Basp1,
Bcam, Bcap31, Bcat1, Bex3, Bhlhe40, Bmp4, Bok, Bsg, Btbd3, Bzw1, Bzw2, C3, Cald1, Calm2, Calr, Calu, Canx, Cap1, Capns1, Capza2, Carhsp1, Cat, Cavin1, Ccdc80, Ccn1,
Ccn2, Ccng1, Ccni, Cct2, Cct5, Cct7, Cd151, Cd164, Cd200, Cd24a, Cd63, Cd81, Cd9, Cdc42, Cdk4, Cdv3, Cfl1, Cfl2, Chchd2, Chpt1, Cldn1, Clic4, Clu, Cnn2, Cnn3,
Cobl, Col4a3, Col4a5, Comt, Coro1b, Coro1c, Cotl1, Cox4i1, Coxfa4, Cpe, Cryab, Cs, Csrp1, Cstb, Ctnnb1, Ctns, Ctsb, Ctsd, Cttn, Cxadr, Cyb5b, Cyb5r3, Dcbld2, Dctn2, Ddr1,
Dkk3, Dnajc5, Dstn, Dync1i2, Dynll1, Dynlt3, Eef1a1, Eef1g, Eef2, Efnb2, Eif1, Eif2s3x, Eif3e, Eif3h, Eif4a1, Eif4g2, Ergic1, Errfi1, Esyt1, Ext1, F3, Fads1, Fdps, Fermt2, Fgfrl1,
Fhl1, Fkbp1a, Fkbp4, Fstl1, Ftl1, Gabarap, Gapdh, Gars1, Gdi2, Ghitm, Ghr, Gm10275, Gm13394, Gm15459, Gm15500, Gvin2, Rps7-ps3, Gnai2, Gnas, Gnb1, Gnb2, Gng12, Gprc5c, Gpx3, Gpx4,
Grn, Gsn, Gstp1, Gvin1, Gxylt2, H1f0, H3f3b, Hdac2, Hif1a, Hk2, Hmgcs1, Hmgn1, Hnrnpf, Hnrnpk, Hprt1, Hsd17b11, Hsp90aa1, Hsp90ab1, Hspa8, Hspa9, Hspb1, Hspb8, Id1, Id2, Ifngr2,
Igfbp7, Ilk, Irf2bpl, Itga6, Itgb1, Itgb5, Itm2b, Jak2, Jund, Jup, Kazn, Kif1c, Klhdc8a, Kmt5a, Kpna1, Krt18, Krt19, Krt7, Krt8, Lamb3, Lamp1, Lamp2, Laptm4a, Lars2, Lgals1,
Lgals3, LHFP, Lima1, Limk2, Lims1, Litaf, Lpar1, Lpl, Lxn, Ly6e, Maff, Maoa, Map4, Mapkapk2, Marcks, Mcam, Mcc, Mdh2, Me1, Mfsd12, Mid1ip1, Midn, Mknk2, Mlec, Mmp2,
Mob1a, Morf4l1, Mrfap1, Ms4a2, Msmo1, Msrb3, Mtpn, Myadm, Myl12a, Myl6, Myo1c, Naca, Nars1, Net1, Nfe2l1, Niban2, Nme1, Nme2, Npnt, Npr3, Nptn, Nt5dc3, Nt5e, Ntn1, Nuak1,
Oaz1, Odc1, Oxct1, Oxr1, P4ha1, Pabpc1, Pawr, Pbx1, Pcbp2, Pdgfb, Pdha1, Pdia3, Pdia6, Pea15a, Pebp1, Pgam1, Pgk1, Pgrmc1, Phgdh, Pigt, Plau, Plet1, Plp2, Pls3, Pmepa1,
Ppfibp2, Ppia, Ppp1ca, Ppp1cb, Ppp2r1a, Ppp2r5b, Ppp3ca, Ppp3r1, Prdx1, Prdx2, Prdx6, Prkci, Prkx, Prnp, Proser2, Psap, Psmb7, Psmd2, Psmd8, Ptbp3, Ptgfrn, Ptp4a1, Ptpn11, Pttg1ip, Rab10,
Rab1a, Rab22a, Rab2a, Rab7, Rac1, Rack1, Rad21, Ran, Rap1b, Rbm3, Rdh10, Reep3, Rhoa, Rhob, Rhoc, Rhoq, Rhou, Rnd3, Rnf10, Rpl10, Rpl13, Rpl15, Rpl18a, Rpl19, Rpl21,
Rpl23, Rpl24, Rpl26, Rpl3-ps1, Rpl31, Rpl32, Rpl39, Rpl4, Rpl6, Rpl7, Rpl7a, Rpl9, Rplp0, Rplp1, Rplp2, Rpn2, Rps10, Rps12-ps3, Rps15, Rps16, Rps17, Rps2, Rps2-ps10, Rps20, Rps24,
Rps27, Rps27a, Rps3, Rps3a1, Rps4x, Rps5, Rps8, Rpsa, Rras2, Rrp1, Rtn3, Rtn4, S100a11, S100a6, Sars1, Scd1, Scd2, Scin, Scube3, Sdc1, Sdc4, Sdcbp, Selenot, Sema3f, Serf2,
Serinc1, Serinc3, Serpinb9b, Serpine1, Serpinh1, Sgpl1, Sh3bgrl, Ski, Skp1, Slc25a3, Slc25a39, Slc25a4, Slc35g1, Slc39a1, Slc6a8, Snx3, Socs2, Sparc, Spcs3, Spns2, Spp1, Spry1, Sqstm1, St13, Stc2,
Strap, Stx7, Surf4, Susd6, Synpo, Tagln, Tagln2, Taldo1, Tceal8, Tceal9, Tcp1, Tgfbr2, Tgm2, Tgoln1, Timp2, Tinagl1, Tkt, Tle5, Tm9sf3, Tmbim6, Tmed10, Tmed2, Tmem123, Tmem176a, Tmem176b,
Tmem184b, Tmod3, Tmsb10, Tmsb4x, Tnfrsf12a, Tpi1, Tpm1, Tpm4, Tpt1, Trp53inp2, Tsc22d1, Tuba1a, Tuba1b, Tuba1c, Tubb5, Tubb2b, Tubb4b, Twf1, Twsg1, Uba52, Ubb, Ubc, Ube2h, Ugcg, Uqcrc2,
Vat1, Vcl, Vdac1, Vdac2, Vim, Vps35, Wdr1, Wfs1, Wnt4, Wnt7b, Wsb2, Wwc2, Wwtr1, Ybx1, Ywhab, Ywhae, Ywhag, Ywhah, Ywhaq, Ywhaz, Zfp36l1, Zfp706

Down-regulated or lower (498):
2610005L07Rik, Resf1, Bltp1, 5031439G07Rik, 6820431F20Rik, Ccdc9b, Abca2, Abcc1, Abcc4, Abcc5, Acaca, Acin1, Adamts1, Adgrg6, Adh7, Adnp, Afap1, Afdn, Aff1, Aff4, Ago2, Agrn, Ahctf1, Ahnak, Ahnak2,
AI314180, Akap12, Akap9, Anapc1, Ankhd1, Ankrd10, Ankrd11, Ankrd16, Ankrd17, Ankrd52, Arglu1, Arhgap21, Arhgef12, Arid1a, Arid1b, Ash1l, Aspm, Atad2, Atg9b, Atr, Atrx, Atxn2, Atxn2l, Axl, Baz1a,
Baz1b, Baz2a, Bclaf1, Bicc1, Birc6, Bmp2k, Bmpr2, Bod1l, Bptf, Brwd1, Cabin1, Cad, Cand1, Card10, Cbl, Cbx5, Ccar1, Ccnd1, Ccnt1, Cdc42bpb, Cdh16, Cdh2, Cdh6, Cdk12, Cdk6,
Celsr2, Cenpe, Cenpf, Cep250, Cep290, Cftr, Cgnl1, Chd1, Chd3, Chd4, Chd6, Chd8, Chd9, Chka, Ckap5, Clcf1, Cldn2, Clk1, Clk4, Cltc, Cluh, Cmah, Cnot1, Cntrl, Cobll1,
Col12a1, Col18a1, Col7a1, Cpd, Cpsf6, Crebbp, Csf1, Ctsl, Nopchap1, Ddb1, Ddx17, Ddx21, Ddx3x, Ddx5, Ddx6, Dhcr24, Dhx9, Dicer1, Dido1, Dip2b, Dnajc13, Dnmt1, Dock7, Dock9, Dst,
Dtx3, Dync1h1, Dync2h1, Egfr, Eif3a, Eif4a2, Eif4g1, Eif4g3, Eno1b, Ep300, Ep400, Eprs1, Ern1, Etl4, Etnk1, Ewsr1, Fasn, Fat1, Flna, Flnb, Flnc, Fmn1, Fn1, Fnbp4, Fosl2,
Fryl, Fst, Fubp1, Fus, G6pdx, Gart, Gatad2b, Gbf1, Gcn1, Gigyf1, Gja1, Glg1, Gls, Gm10052, Hectd4, Gm17131, Gm21092, Gm28661, Gm29216, Zbed6, Gm42927, Gm6483, Golga4, Golgb1, Gtf3c1,
Gxylt1, Havcr1, Hcfc1, Hdac7, Hdlbp, Heatr1, Hectd1, Hells, Helz, Herc1, Herc2, Hjurp, Hnf1b, Hnrnpa2b1, Hnrnpdl, Hnrnph1, Hnrnpu, Hook3, Hspg2, Htt, Huwe1, Igf1r, Il6st, Ilf3, Inf2,
Ino80d, Iqgap1, Iqgap3, Itpr1, Ivns1abp, Jag1, Jmjd1c, Kat6a, Kmt2a, Kmt2b, Kmt2c, Kmt2d, Kpnb1, L1cam, Lama5, Lamb1, Lamb2, Larp1, Larp4, Lats1, Leng8, Lnpep, Lpp, Lrp2, Lrrc58,
Ltn1, Luc7l, Luc7l2, Luc7l3, Ly75, Macf1, Map1b, Mapk8ip3, Marf1, Mast4, Mat2a, Mbd6, Mbnl1, Mcm7, Mdm2, Mdm4, Mdn1, Mecp2, Med1, Med12, Med13, Med13l, Met, Mga, Mib1,
Mki67, Msn, mt-Atp6, mt-Co2, mt-Co3, mt-Cytb, mt-Nd1, mt-Nd2, mt-Nd4, mt-Nd4l, mt-Nd5, mt-Nd6, Mtcl2, Mybbp1a, Mycbp2, Myh10, Myh9, Myo18a, Myo5a, Myo9a, Myo9b, Myof, Nap1l1, Nav2, Nbea,
Nbeal1, Ncor1, Ncor2, Nes, Nf1, Nfat5, Nfib, Nid1, Nipbl, Nisch, Nktr, Nolc1, Nop56, Notch2, Npr2, Nrg1, Nsd1, Nsd2, Nsd3, Nucleolin, Numa1, Nup153, Nup188, Nup205, Nup214,
Nup98, Nxf1, Oga, Ogt, Otud4, Paxbp1, Pbrm1, Pcm1, Pcnt, Pdcd11, Pds5a, Pds5b, Peg3, Pfas, Phc3, Phf20l1, Phip, Phldb2, Piezo1, Pkd1, Pkhd1, Pkm, Plec, Plxna1, Plxnb2,
Pnisr, Pnn, Pole, Polr1a, Polr2a, Pom121, Pou2f1, Ppl, Pprc1, Prex2, Prkca, Pros1, Prpf4b, Prpf38b, Prpf39, Prpf8, Prrc2a, Prrc2b, Prrc2c, Ptpn13, Ptpn14, Ptpn23, Ptprk, Purb, Qser1,
Rai1, Raly, Ranbp2, Raph1, Rbbp6, Rbm25, Rbm33, Rbm39, Rc3h1, Rc3h2, Rere, Rev3l, Rictor, Rif1, Rlim, Rnf213, Rock2, Rps12, Rps12-ps4, Rrbp1, Rsrp1, Rtel1, Sacs, Safb, Safb2,
Sash1, Sbno1, Scaf11, Sec16a, Sema5a, Senp1, Sestd1, Setd2, Setx, Sf1, Sf3b1, Sf3b3, Sfpq, Shroom4, Slc20a1, Slc38a2, Slc38a6, Slc5a3, Slco2a1, Slf2, Smarca4, Smarcc1, Smc3, Smchd1, Smg1,
Smtn, Snapc4, Snrnp200, Snrnp70, Son, Sorbs2, Spaca6, Spen, Sptan1, Sptbn1, Srcap, Srek1, Srgap1, Srrm1, Srrm2, Srrt, Srsf11, Srsf2, Srsf5, Srsf6, Supt16, Supt6, Syncrip, Syne2, Taok1,
Tardbp, Tasor2, Tead1, Tep1, Tfrc, Tgfb3, Thbd, Thbs1, Thoc2, Tia1, Tjp1, Tln1, Tmem131, Tmem245, Tmem72, Tmpo, Tnc, Tnks, Tnpo1, Tnrc18, Tnrc6a, Tnrc6b, Tns1, Tns3, Top2a,
Tpr, Trim2, Trio, Trip12, Trp53bp1, Trrap, Ttc14, Ttll4, Tulp4, U2surp, Uba1, Ubap2, Ubap2l, Ubn2, Ubr2, Ubr3, Ubr4, Ubr5, Ugdh, Uggt1, Uhrf1, Usp24, Usp34, Usp47, Usp7,
Usp9x, Utp20, Utrn, Vcan, Vcp, Vps13a, Vps13c, Wdfy3, Wnk1, Xpo1, Xrn1, Ylpm1, Zbtb20, Zc3h7a, Zfas1, Zfc3h1, Zfhx3, Zfp704, Zmiz1, Zfp106, Zfp740, Zswim8, Zzef1

Study: GSE67207
